2-AMINOANTHRACENE
Homo sapiens, Enrichr library LINCS L1000 Chem Pert Consensus Sigs

Set type: genes differentially expressed after treatment with a drug or compound
Resource: https://maayanlab.cloud/sigcom-lincs/#/Download

Up-regulated or higher (244):
ENO2, IL17RB, PRDX1, SERPINA1, RPS5, DMD, SYT1, HSPA2, CDKN2C, RCAN2, MAGEA1, NOS3, FGG, SLC35G2, TXNDC9, PITX1, KCNJ2, HOPX, OXA1L, RRM2, APOM, SERPINI1, SPRR3, MAP2K6, ADGRE1,
AGA, SLC2A2, RGS5, DYNC1I1, SASH1, UCHL1, AKR1C2, BPIFA1, JADE2, HOXC10, MCM3, GATM, ENPP2, GPX2, WEE1, GSTA4, GINS2, FMO5, NRGN, BEX3, PIPOX, TESC, MAGEA3, IDH2, PLEKHB1,
SFTPB, F12, HLA-DQA1, PDGFD, VSNL1, GSTA1, TTR, AKR1A1, WWOX, ALDH3A1, APOD, NEFM, PON3, AKR7A2, CA12, GGH, PDK3, COMMD4, MKNK1, SPIB, COL1A2, ODAM, SPP1, IGF2BP3, AKR1B10,
CYB5A, MAGEA12, SEZ6L2, SQLE, BEX1, CALML3, SPRR2B, ETFB, GCLM, TIMM22, SFN, KCNMB1, SNAP25, CD8A, PCSK1, CES1, MAPK13, DRC9, FOXG1, NPTN, GPNMB, CAPRIN2, HMOX1, TCN2, KRT1,
SELENBP1, CHGB, CHN2, NOTCH3, CPS1, GZMH, DEFA5, MAOA, CYP2C9, CAMK2B, ACOX2, KIF14, ALDH1A1, MSRB1, IKBKE, CDK5RAP2, PKIG, PGAP3, SERPINB3, CYP4F3, INA, MAOB, PCK2, AK4, TUBB3,
ECI2, SEMA4A, DKK1, CA11, PGD, CD14, GRIA2, TMEM14A, FGA, MYT1L, PLCB1, TNFSF10, CHST2, BCHE, SLC37A4, ABCC6, IMPA2, ABHD14A, CST3, MAGEA6, UBB, RTN1, SOBP, AQP3, PLCB4,
PFN2, COPS7A, TUBB2A, S100A11, CST1, TSKU, RIMS2, RANBP1, IGFBP2, TP53, RNF43, TSPAN7, GC, BHMT, ECHDC2, A2M, SFTPA2, LMO2, TDO2, CST4, ELOVL2, CTSH, GCLC, DCLK1, G6PD,
TP63, CPD, APOC2, RNASE1, ALDH8A1, NT5DC2, PCOLCE2, BSCL2, RELB, CX3CR1, KRAS, CSF1R, COL4A5, PERP, MGP, HMGCS1, SELENOP, AKR7A3, ZIC1, PIK3C2B, STEAP3, DKK4, DUSP2, CTSC, NDRG2,
NQO1, NTS, AKR1C1, NDRG4, PNMA2, TMED3, MLLT11, EGR1, ACTL6A, SLC7A11, PRUNE2, CXCL14, E2F2, PLTP, APLP1, PLPP2, TRPM3, GPR37, EPHX1, CHGA, NXT2, HAUS4, BDH2, NSG2, LAT2,
ETNPPL, TMEM176A, TLR4, NUP85, PIR, STMN2, TMEM176B, FCGBP, TLE4, ABCC5, SCG2, TENM1, SCG3, AKR1C3, SMAP1, CLU, ANG, CYP3A4, TUBA1A

Down-regulated or lower (243):
MMD JCAD TRAPPC3 SYNPO MARCKSL1 CSGALNACT2 HTRA1 KLK10 MRPS2 WWC2 GAS6 BMI1 TIGAR RIN3 CCNB2 IDI1 THBS1 PRRX1 SOX9 PTGER2 PTTG1IP IL18 PMEPA1 KRT19 LAMC2
MMP3 MT1M CAV2 RNF38 HSPH1 PKP2 GPX3 OGN PLAAT3 LRRC15 AREG YME1L1 RARRES2 CANX PRKAR2B TNS3 ESRP1 ITM2C PFKFB3 SSPN IFRD1 MSMB DLD CRK HAS2
MAPKAPK3 MAMLD1 PPARG RIOX2 CSGALNACT1 BTG3 LPL ITSN1 CLC ECM2 PPID AEBP1 COL10A1 FST VPS37B SNAI2 KAZN RSL1D1 CALD1 FERMT2 SLC30A1 ATP8B1 CDCP1 DOCK9 PTPN13
COL14A1 DNAJA1 AMOTL2 JCHAIN NUP58 RBM34 BICC1 WAC ADIPOQ NPY1R ACTN1 CLIC5 WASHC4 SORT1 TWSG1 FLRT3 CD40 CUL2 SEMA3C GFRA1 PDE4B CASP10 CLINT1 SERINC5 PDGFC
EPCAM EPYC LUM NT5E MGRN1 CHRDL1 GPR17 JAK1 RPS6KA2 PLAT CDV3 SFRP4 SOD2 CAPZA2 HAT1 PODXL G0S2 GPM6B NDN ZC3H15 RGCC CYFIP2 IRF7 TUBB6 TCF21
BCL2A1 TFAP2C RNF144A EIF5A ASCL1 MPHOSPH8 LPIN1 PTP4A2 PIEZO1 DEFA4 FLG SLC1A1 KLK2 IRS2 ANKRD10 MAP4K5 WTAP ACSL3 DNAJA3 TFF1 SAR1A EIF1AY PDE2A LTF ASAP2
CAB39 SPON1 PDZRN3 DDX3Y PXDN GNPTAB TFRC FBLN5 ITGA6 LRRC1 CASP2 GALNT3 CHST15 JMJD6 CTSK PTX3 CA2 SLC19A2 COL4A3 ARHGEF18 KLK7 TSPAN13 BIRC3 PTGES CCNG2
DCN CAP1 SFPQ AMD1 CPB1 LXN BHLHE41 TGFBR2 FAP GPRC5A KLK5 SPINT1 ZFPM2 FABP4 GAS1 KLK11 S100P STK3 APPL2 PIP4K2A FLNA NXN CD69 SH3YL1 STK10
CYTIP CRYAB RGS1 KLK8 KLK3 FKBP14 FOXO1 TPSB2 TNIP1 COL8A1 PFKP NOTCH2 TMPRSS2 TIMP3 NRP1 RHOD SUCO CHPT1 WWC1 SCUBE2 IL6ST FLNB ANXA3 NPTX2 PRG2
DKK3 LEPR CAV1 BEX4 UFM1 ARHGAP29 MFAP5 DACT1 PDE9A CCND2 TPSAB1 TARP ZBED2 LCN2 GRAMD2B GREM1 RAP2C C7
